# Raltitrexed_COLO 205

Organism: Homo sapiens
Source: Harmonizome dataset Tahoe Therapeutics Tahoe 100M Perturbation Atlas
Set type: drug perturbation
Association: gene-drug perturbation associations by differential expression of gene following drug perturbation
Measurement: gene expression by RNA-seq

Raltitrexed perturbation in COLO 205 cell line (Tahoe Therapeutics)

Increased expression (100):
- LCN2 (lipocalin 2)
- LMO7 (LIM domain 7)
- EXT1 (exostosin glycosyltransferase 1)
- ACTG1 (actin gamma 1)
- B2M (beta-2-microglobulin)
- STS (steroid sulfatase)
- TPT1 (tumor protein, translationally-controlled 1)
- C6orf132 (chromosome 6 open reading frame 132)
- IFIT2 (interferon induced protein with tetratricopeptide repeats 2)
- SRRM2 (serine/arginine repetitive matrix 2)
- MACC1 (MET transcriptional regulator MACC1)
- AKAP13 (A-kinase anchoring protein 13)
- RIGI (RNA sensor RIG-I)
- SHB (SH2 domain containing adaptor protein B)
- ERN1 (endoplasmic reticulum to nucleus signaling 1)
- TM4SF1 (transmembrane 4 L six family member 1)
- HLA-B (major histocompatibility complex, class I, B)
- EGR1 (early growth response 1)
- FNDC3B (fibronectin type III domain containing 3B)
- HLA-A (major histocompatibility complex, class I, A)
- MCL1 (MCL1 apoptosis regulator, BCL2 family member)
- TJP1 (tight junction protein 1)
- DIAPH1 (diaphanous related formin 1)
- BCL2L1 (BCL2 like 1)
- SMAD3 (SMAD family member 3)
- MX2 (MX dynamin like GTPase 2)
- SPTBN1 (spectrin beta, non-erythrocytic 1)
- ERBIN (erbb2 interacting protein)
- MYO1E (myosin IE)
- AREG (amphiregulin)
- CTNNB1 (catenin beta 1)
- RNF213 (ring finger protein 213)
- IMMP2L (inner mitochondrial membrane peptidase subunit 2)
- HSP90AA1 (heat shock protein 90 alpha family class A member 1)
- NFKBIZ (NFKB inhibitor zeta)
- PGK1 (phosphoglycerate kinase 1)
- HIVEP2 (HIVEP zinc finger 2)
- FOS (Fos proto-oncogene, AP-1 transcription factor subunit)
- MT2A (metallothionein 2A)
- EZR (ezrin)
- TMSB10 (thymosin beta 10)
- ZHX2 (zinc fingers and homeoboxes 2)
- IFI6 (interferon alpha inducible protein 6)
- FAT1 (FAT atypical cadherin 1)
- TNFAIP3 (TNF alpha induced protein 3)
- STK24 (serine/threonine kinase 24)
- SIPA1L2 (signal induced proliferation associated 1 like 2)
- TPM3 (tropomyosin 3)
- MCU (mitochondrial calcium uniporter)
- MYH9 (myosin heavy chain 9)
- YWHAZ (tyrosine 3-monooxygenase/tryptophan 5-monooxygenase activation protein zeta)
- EIF1 (eukaryotic translation initiation factor 1)
- BAIAP2L1 (BAR/IMD domain containing adaptor protein 2 like 1)
- SLC2A1 (solute carrier family 2 member 1)
- DUSP10 (dual specificity phosphatase 10)
- LOC112694756 (uncharaterized LOC112694756)
- MUC13 (mucin 13, cell surface associated)
- MAP4K4 (mitogen-activated protein kinase kinase kinase kinase 4)
- FTL (ferritin light chain)
- TMC5 (transmembrane channel like 5)
- KYNU (kynureninase)
- FHL2 (four and a half LIM domains 2)
- NCEH1 (neutral cholesterol ester hydrolase 1)
- SEPTIN9 (septin 9)
- LPP (LIM domain containing preferred translocation partner in lipoma)
- NAMPT (nicotinamide phosphoribosyltransferase)
- LRRFIP1 (LRR binding FLII interacting protein 1)
- HSPA8 (heat shock protein family A (Hsp70) member 8)
- EFNB2 (ephrin B2)
- ANXA11 (annexin A11)
- ATP10B (ATPase phospholipid transporting 10B (putative))
- DSCAM (DS cell adhesion molecule)
- MLPH (melanophilin)
- PPP1R15A (protein phosphatase 1 regulatory subunit 15A)
- HELZ2 (helicase with zinc finger 2)
- ZNFX1 (zinc finger NFX1-type containing 1)
- EPS8 (EGFR pathway substrate 8, signaling adaptor)
- AKAP12 (A-kinase anchoring protein 12)
- VMP1 (vacuole membrane protein 1)
- PITPNC1 (phosphatidylinositol transfer protein cytoplasmic 1)
- CXCL8 (C-X-C motif chemokine ligand 8)
- STAT2 (signal transducer and activator of transcription 2)
- TRIB1 (tribbles pseudokinase 1)
- MPRIP (myosin phosphatase Rho interacting protein)
- JUN (Jun proto-oncogene, AP-1 transcription factor subunit)
- RND3 (Rho family GTPase 3)
- RSAD2 (radical S-adenosyl methionine domain containing 2)
- KRT18 (keratin 18)
- HLA-C (major histocompatibility complex, class I, C)
- IFITM3 (interferon induced transmembrane protein 3)
- CYSTM1 (cysteine rich transmembrane module containing 1)
- EPHA2 (EPH receptor A2)
- ARIH1 (ariadne RBR E3 ubiquitin protein ligase 1)
- HSPA9 (heat shock protein family A (Hsp70) member 9)
- HNRNPA2B1 (heterogeneous nuclear ribonucleoprotein A2/B1)
- TMEM65 (transmembrane protein 65)
- ITGA2 (integrin subunit alpha 2)
- DNAJC15 (DnaJ heat shock protein family (Hsp40) member C15)
- SQSTM1 (sequestosome 1)
- RAPGEF2 (Rap guanine nucleotide exchange factor 2)

Decreased expression (100):
- HSP90B1 (heat shock protein 90 beta family member 1)
- HSPA5 (heat shock protein family A (Hsp70) member 5)
- MBNL2 (muscleblind like splicing regulator 2)
- BTBD9 (BTB domain containing 9)
- SCD (stearoyl-CoA desaturase)
- SNTB1 (syntrophin beta 1)
- CHST11 (carbohydrate sulfotransferase 11)
- ZMYND8 (zinc finger MYND-type containing 8)
- P4HA1 (prolyl 4-hydroxylase subunit alpha 1)
- LYZ (lysozyme)
- PATJ (PATJ crumbs cell polarity complex component)
- NDRG1 (N-myc downstream regulated 1)
- RHOBTB3 (Rho related BTB domain containing 3)
- PAN3 (poly(A) specific ribonuclease subunit PAN3)
- RUNX1 (RUNX family transcription factor 1)
- H1-0 (H1.0 linker histone)
- ARL6IP1 (ARL6 interacting reticulophagy regulator 1)
- NKD1 (NKD inhibitor of Wnt signaling pathway 1)
- ZMYM2 (zinc finger MYM-type containing 2)
- CANX (calnexin)
- FNDC3A (fibronectin type III domain containing 3A)
- ANKHD1 (ankyrin repeat and KH domain containing 1)
- TOP2A (DNA topoisomerase II alpha)
- PARP14 (poly(ADP-ribose) polymerase family member 14)
- MECOM (MDS1 and EVI1 complex locus)
- PHF3 (PHD finger protein 3)
- LRBA (LPS responsive beige-like anchor protein)
- RBM39 (RNA binding motif protein 39)
- HDLBP (high density lipoprotein binding protein)
- GMDS (GDP-mannose 4,6-dehydratase)
- MKI67 (marker of proliferation Ki-67)
- PTMA (prothymosin alpha)
- DIAPH3 (diaphanous related formin 3)
- WDR45B (WD repeat domain 45B)
- AHNAK (AHNAK nucleoprotein)
- NF1 (neurofibromin 1)
- GNAS (GNAS complex locus)
- MUC20 (mucin 20, cell surface associated)
- ZKSCAN1 (zinc finger with KRAB and SCAN domains 1)
- DSPP (dentin sialophosphoprotein)
- GOLGB1 (golgin B1)
- CEP350 (centrosomal protein 350)
- SYNE2 (spectrin repeat containing nuclear envelope protein 2)
- NCKAP5 (NCK associated protein 5)
- TTC3 (tetratricopeptide repeat domain 3)
- MED13 (mediator complex subunit 13)
- SSH2 (slingshot protein phosphatase 2)
- PIK3C2A (phosphatidylinositol-4-phosphate 3-kinase catalytic subunit type 2 alpha)
- ZNF207 (zinc finger protein 207)
- SEC24D (SEC24 homolog D, COPII component)
- DDX17 (DEAD-box helicase 17)
- KDM3A (lysine demethylase 3A)
- ASPH (aspartate beta-hydroxylase)
- UBR2 (ubiquitin protein ligase E3 component n-recognin 2)
- EHF (ETS homologous factor)
- PDIA3 (protein disulfide isomerase family A member 3)
- NPSR1 (neuropeptide S receptor 1)
- PABPC1 (poly(A) binding protein cytoplasmic 1)
- ABLIM1 (actin binding LIM protein 1)
- COPB2 (coat protein complex I subunit beta 2)
- AP3B1 (adaptor related protein complex 3 subunit beta 1)
- NCOR1 (nuclear receptor corepressor 1)
- EPCAM (epithelial cell adhesion molecule)
- AGR2 (anterior gradient 2, protein disulphide isomerase family member)
- PIBF1 (progesterone immunomodulatory binding factor 1)
- TAOK1 (TAO kinase 1)
- ARID4B (AT-rich interaction domain 4B)
- UBE2R2 (ubiquitin conjugating enzyme E2 R2)
- FUT8 (fucosyltransferase 8)
- DHRS3 (dehydrogenase/reductase 3)
- CLTC (clathrin heavy chain)
- ADD3 (adducin 3)
- ASH1L (ASH1 like histone lysine methyltransferase)
- CSTPP1 (centriolar satellite-associated tubulin polyglutamylase complex regulator 1)
- LMAN1 (lectin, mannose binding 1)
- LCORL (ligand dependent nuclear receptor corepressor like)
- PKM (pyruvate kinase M1/2)
- RNF149 (ring finger protein 149)
- TXNIP (thioredoxin interacting protein)
- CPEB4 (cytoplasmic polyadenylation element binding protein 4)
- MINDY2 (MINDY lysine 48 deubiquitinase 2)
- HIVEP3 (HIVEP zinc finger 3)
- SMC4 (structural maintenance of chromosomes 4)
- MEIS2 (Meis homeobox 2)
- TNRC6B (trinucleotide repeat containing adaptor 6B)
- HBS1L (HBS1 like translational GTPase)
- B3GALT5 (beta-1,3-galactosyltransferase 5)
- MXI1 (MAX interactor 1, dimerization protein)
- NRIP1 (nuclear receptor interacting protein 1)
- MSI2 (musashi RNA binding protein 2)
- KMT2C (lysine methyltransferase 2C)
- SLC44A1 (solute carrier family 44 member 1)
- SREBF2 (sterol regulatory element binding transcription factor 2)
- TM9SF2 (transmembrane 9 superfamily member 2)
- CENPF (centromere protein F)
- TBPL1 (TATA-box binding protein like 1)
- ARFGEF2 (ARF guanine nucleotide exchange factor 2)
- NUMB (NUMB endocytic adaptor protein)
- FNIP1 (folliculin interacting protein 1)
- GOLGA2 (golgin A2)
